CPC011 VCAP 24H-flubendazole-10.0
Homo sapiens, Enrichr library LINCS L1000 Chem Pert

Set type: genes differentially expressed after treatment with a drug or compound
Resource: https://clue.io/

Up-regulated or higher (158):
AAGAB, ABCC8, ACOT13, ADAMTS7, ADCYAP1, ADH1B, ADH5, AHSP, AIMP2, AKR1C2, AMDHD2, ANKRA2, ANKRD27, ANP32A, AP3S2, APAF1, APBA1, APBB2, APOE, ARF3, ARHGAP33, ARHGDIB, ASB1, ASPHD1, ATF7IP,
ATP2A2, AZI2, BAIAP2, BARX2, BFSP2, BMP10, BOP1, BTG3, BTN3A1, BUB1, C1orf35, C2CD2, C5, CACNA1D, CACNA2D2, CCDC144A, CCDC47, CCL18, CCR1, CD84, CDK8, CDKL1, CDKN2A, CENPA, CENPS,
CFH, CHEK1, CHIC2, CHRM5, CHRNA4, CIC, CLDN9, COL4A3, COL5A1, COLEC10, CST8, CTBP2, CTDSPL, CYB5B, CYP2A7, DAXX, DCTD, DHRS2, DIMT1, DIO3, DNASE1L3, DNMT3L, DOCK6, DPM2, DUT,
DYNC1LI1, DYNLL1, ECHS1, EDEM3, EDRF1, EED, EFCAB11, EGFR, ELMO1, EOLA1, EPAS1, ERG28, ETS2, ETV2, EZH1, FAM184A, FBN1, FMO5, FZR1, GCAT, GPATCH3, GPR161, GPR25, GTF2A1, GUCA2B,
GYPA, HEXA, HLA-B, HLA-DMA, HNRNPDL, HNRNPH2, HRH3, HROB, IDUA, IFNA2, ITGB5, JPT2, KCNJ13, KLHDC2, KPNB1, LDB3, LINC03124, LSM14A, LYRM1, MARS1, MBNL1, ME2, MNAT1, MOG, NOL3,
NPRL3, NUCB2, NUP210, OXCT1, P2RY13, PAFAH1B1, PDLIM1, PHGDH, PIGB, PIK3R3, PKP3, PLS1, PROS1, PSMD9, PSME2, PTPRB, RASGRF1, REX1BD, RPN1, SIRT3, SOS2, STAT5B, STIMATE, TEX41, TFDP1,
TIGAR, TIMM17B, TKFC, TLR5, TRAPPC6A, UBE2J1, ZC3H7B, ZNF586

Down-regulated or lower (141):
ABCA1, ABCC3, ACRV1, ACTN4, ADAM22, ADGRE3, ADM, ADSS2, AGER, AGGF1, AKT1, ALDH18A1, AMZ2, ANGPTL4, ANK1, ANKRD34C, ANO10, ANXA2P3, AP1S1, APOC4, ARF1, ARID5A, ARL1, ASGR2, ATG2B,
ATP5PF, ATP6V1D, ATP6V1E1, ATP8B2, AURKA, B3GALT1, BCL6, BLK, BMP8A, BTF3P11, C19orf53, C6orf62, CABIN1, CACNG2, CAPG, CBR3, CCNC, CD3E, CD84, CDHR5, CDKN2D, CES1, CHD9, CHMP6, CHRNA2,
CHRNA4, CHST3, CLDN11, CLK2, CNOT4, COBLL1, COMT, CPLANE1, CRELD2, CTTN, DCAF11, DCAF6, DDB2, DNAJB12, DPY19L2P2, DRC4, DSP, DTNA, DUSP3, EIF4EBP1, ELK4, ELP1, ERP44, ESR1, EXOC7,
F2R, FGF14, FOLH1, FOLR3, FXYD7, GABRE, GAD1, GART, GGA3, GM2A, GNA11, GNAI1, GPX1, GUCY1A2, H2AC4, H2AC6, HAUS6, HGFAC, HHLA1, HLA-DPA1, HNRNPL, HS6ST1, HSPA1A, HTR3A, IKBKE,
IL22RA1, IL27RA, ITSN1, LINC00652, MAPRE3, NALF2, NPR2, NR0B1, NR0B2, NR4A3, NRIP3, PLEKHH3, PLXNB2, PRDM2, PRKACA, PRPF18, PSMG1, RBM6, REEP5, RPAP1, RPL10L, SHB, SLF2, SMNDC1, SPTAN1,
STK17A, TAF1D, TAF6, TCEA2, TCF12, TG, TGFBR2, TGM1, TIMM10B, TPD52L2, TRAM2, TRAPPC13, TRPM3, TSLIG2, UBE3B, ZXDB
